Gene list: DPYD
Species: Homo sapiens
Database: Harmonizome dataset LINCS L1000 CMAP CRISPR Knockout Consensus Signatures
Description: dihydropyrimidine dehydrogenase. The protein encoded by this gene is a pyrimidine catabolic enzyme and the initial and rate-limiting factor in the pathway of uracil and thymidine catabolism. Mutations in this gene result in dihydropyrimidine dehydrogenase deficiency, an error in pyrimidine metabolism associated with thymine-uraciluria and an increased risk of toxicity in cancer patients receiving 5-fluorouracil chemotherapy. Two transcript variants encoding different isoforms have been found for this gene. [provided by RefSeq, May 2009] (NCBI Entrez Gene Database, 1806)
Link: https://ncbi.nlm.nih.gov/gene/1806
Set type: gene perturbation
Association: gene-gene associations by differential expression of gene A following perturbation of gene B
Measurement: gene expression by L1000 assay

Increased expression (249):
CA2, SIRT3, CIAO3, H1-10, PUF60, EAF2, H1-0, PWP1, GJA1, BLNK, ID3, CD9, CD200, PLK1, MELK, MEF2C, TXNDC9, CRIP1, RUBCNL, CLEC11A, CCNE2, GRB7, BPHL, FERMT1, TCL1A,
CLC, EFHD1, DMTF1, PEBP1, ASRGL1, MYB, IMPDH2, FABP1, MAP7, CCN2, SPINT2, ALDH5A1, EZR, DCK, AHCY, ID1, LRRC15, PCNA, CXCL12, SH3YL1, MRPS16, SIGIRR, S100A10, ALCAM, MYBL2,
FGFR3, DNAJC15, IFRD2, PDE4B, SLC15A2, RPP40, NPY, SPOCK1, LTB, CD52, CCNB2, G3BP1, BIRC5, MT1G, BBOX1, CEP15, CXCL9, HMGA1, HTRA1, ALDH4A1, RAB21, NME4, GRK2, MT1F, CARHSP1,
RAB25, TP53, NUDT4, DHCR7, MTA1, PLIN3, AGTR1, CRYBG1, NDUFA7, EPHB4, DNTT, TXNL4A, CDC42, SULF1, BANK1, CD19, MPO, PAK1, TCF4, SCGB2A1, GMDS, FBXO21, EPS8L2, COMP, IGFBP2,
PNO1, PIN1, RBM3, POLR2I, USH1C, QRSL1, TUBB2A, RAD51AP1, IFITM1, GNAO1, COG7, SET, ABLIM1, MS4A1, PLEKHF2, CLDN7, EXOSC5, CD72, MMP1, ESRP1, RASSF2, RAB4A, POLR2L, ACAT2, STOML2,
RCAN1, PRG2, MT1HL1, FOXG1, R3HDM4, PPP2R3C, GPSM2, SRSF6, MKI67, MRPL23, PCK1, TPM2, ACOX2, KRT8, HACD2, SORBS3, LYRM4, TFDP1, VCAM1, CCK, MZT2A, LSM7, DCTPP1, MRPS12, SYNE3,
PADI2, CIRBP, RBM38, UFM1, FPGS, CD79B, NOX1, SNRPB, LSR, GSTZ1, OIP5, HBD, CXCL11, MNAT1, KRT81, SREBF1, RELB, AKR7A3, SFPQ, C1QBP, CRYM, NRGN, RLIG1, HELLS, NPIPB3,
CEMIP, PKP3, SLC4A4, ITM2C, E2F5, TPX2, CD79A, JAG1, RRAS2, GBA3, MMP9, KBTBD11, RFNG, VPREB3, RAP1B, UBE2C, PKIG, EEF1A2, TSPAN4, SLC1A5, SIVA1, CENPF, FLNB, SPON1, ODC1,
NBEAL2, TBCB, DPEP1, CHKB, RPS6KA1, RAB13, MMP3, E2F8, BAALC, CDCA3, CHMP1B, ELANE, CNTN1, RAB11FIP3, COLEC11, MT1H, UNG, COCH, ANXA3, NUP37, GGH, MRPL19, SPARC, DCXR, KRT7,
ADD3, NOP56, RBBP8, OAZ1, BCR, NUSAP1, FZD5, UGDH, NABP2, MRPL17, IARS2, S1PR4, RCN2, PSMC3, ASCC1, SLC7A5, PIH1D1, RPIA, EEF1D, SV2A, PKP2, IL17RB, EREG, SLC4A1

Decreased expression (249):
MAGEA3, MAGEA12, ACSL1, RHOBTB3, KLK11, CXCL8, NIBAN1, LAMA4, PDGFD, CCL20, TMEM176B, SFRP1, CP, IGF2BP3, CD93, SNAI2, TCN1, IL6, SHOX2, NAMPT, CHST2, NID1, SSX1, ANKRD10, DPYD,
TGM2, RGS5, LCP1, LAMA2, C3, MLPH, NCAM1, CADM1, NMU, STC1, RGS1, RBPMS, SAMSN1, CD14, CITED1, MEIS2, DHRS2, IRS1, CCL4, ANO1, GNAS, AHR, CPD, SLIT2, MLLT11,
CLPX, WSB1, CLGN, DROSHA, FCER1G, FOXD1, FCGR2A, TYROBP, CES1, CFH, IL1RN, PDLIM4, WFDC2, UBE4A, PLXDC1, MAGEA1, KLHDC10, MPPED2, PIEZO2, FBLN1, BPIFA1, MITF, AKR1C2, PIP, CTSH,
DUSP10, SLC19A2, PDZD2, IGFBP1, CD163, SIDT2, EGR2, TWIST1, COL15A1, SYNM, TPPP3, CASP10, KANK2, COL4A5, IRS2, ASS1, HP, TENT5A, H2BC5, PSMD10, DMXL2, MFAP4, TMEM255A, A2M, FAXDC2,
PDZRN3, C1QA, FRY, FMO2, SETBP1, EPB41L3, F3, FOXF1, GPNMB, THSD7A, OLFML2A, ARMCX3, PDGFRL, TRIB2, TXNIP, PTGER4, EDEM3, LGALS3BP, NOTCH2NLA, NELL1, NR2F1, GOLGA8H, WASL, PAEP, TRIM29,
PLOD2, ANKS1A, GALC, ADAM9, SPATS2L, TPP2, EGFL6, IFI16, PRAME, TDO2, DEFB1, ARHGEF3, VAMP7, MPDZ, C3AR1, FNDC3A, RUNX3, KYNU, MAFB, VWF, IFI44, MX2, MAN2A1, ANKRD17, FOXF2,
ALDH1A2, CRYBG3, DCHS1, SUPV3L1, GNG11, COL14A1, CPS1, TBC1D9, DYNLL1, GULP1, CX3CR1, C2CD5, G6PD, PLK2, GPX3, GEM, CDA, MAOA, FGG, TCIM, RRAGD, LYST, S100A2, CMTR1, ALOX5AP,
ALDH1A3, LPXN, LCN2, CPVL, TMEM176A, PLAT, BEX1, FAM8A1, COL21A1, GABRE, MBNL2, INPP4B, STAG2, MED13, CD302, PRKAR1A, PTPRK, TSC22D2, GLA, REEP1, ADGRL3, PELO, ABCC10, MSANTD2, SUN1,
LAMC1, APOLD1, ITGAM, MYC, HSPB8, PEG10, PIAS1, ARID4B, PJA1, IL13RA2, LIMCH1, GPC3, LOC105375355, CERT1, DLK1, F13A1, HSPA1A, ADGRL2, APOB, TRIO, RELN, ADGRF5, JAM3, C11orf24, FAM13A,
SLC2A6, ZC3HAV1, GALNT11, AKAP13, EDNRA, TGOLN2, FBXL7, ATF3, PDE10A, NPM3, PSME4, L1CAM, CRABP1, DOCK9, PIP4K2A, NID2, MEOX2, UCP2, TPTE, NLGN4X, FNBP1, ROBO1, AHCTF1, KRT19
